# Irf6 KO mouse GSE5800 sample 153

Organism: Mus musculus
Source: Enrichr library Gene Perturbations from GEO
Set type: genes differentially expressed after knockdown, knockout, mutation or overexpression of the named gene
Resource: http://www.ncbi.nlm.nih.gov/geo/

Up-regulated or higher (300):
H2ac23, Lancl1, Polr3g, Rps5, Sdc1, Tomm20, Gsto1, Coxfa4l2, Prdx1, Tpp1, LOC630855, Cd9, Perp, Gm10268, Cstb, Pomp, Rps8, Rpl10a, Rpl13, Dazap2, Mt1, Rps20, Rplp1, Degs1, Gjb2,
Gm4076, Eppk1, Sptssa, S100a11, Neat1, Abracl, Rpl35, Plbd1, Ahcy, Rps10, Uqcrc1, Acsl5, Il33, Hmgn1, Gm12191, Ctsc, Sprr1a, Ly6d, Rps12, Rpl7, Mpzl2, 3930401B19Rik, Sprr2a1, Rpl27, Rps7,
Pcyox1, Rnase4, Rpl4, Pkm, Rpl13a, Col17a1, Mt2, Gm6402, Eef1g, Cox7a2l, Serpinb2, Duoxa1, Rpl7a, Dgka, Vkorc1, Il13ra1, Dstn, Crabp2, Eef2, Serpinb6c, Rpl36a, Lad1, Jup, Arpc2, Tomm6,
Lamp2, Rps27rt, Rps15, Rps25, Fgfbp1, Gm10269, Atp6v1g1, Dsc1, Hk2, Selenow, Idh1, Lgals3, Hmgcs1, Ddx3y, Sprr1b, Tcim, Gm10335, BC094435, Scd2, Mif, Sdr16c6, Hsp90ab1, 2410006H16Rik, Tuba4a, Rab25,
Itga6, Rps23, Trim29, Txn1, Rps27a, Pgam1, Cdh1, Rplp2, Bod1, Rps24, Eno1b, Clu, Atp6v0c, Fos, Nop10, Krt15, Enah, Nrarp, Rps21, Egln1, Serpinb3c, Rpl19, Sprr2d, Rpl14, Tdh,
Cd24a, Tpm4, Rps18-ps6, Nptn, Ppp1r3b, Rpl34, Klf10, Sat1, Krt5, Rpl17, Eif3k, Sqle, Prr13, Fabp4, S100a8, Rpl21, Pdap1, Skic8, S100a16, Tns4, Slc2a1, Serpinb5, Hspa1a, Rpl17-ps10,
Rbp1, Ugt1a10, Snhg8, Fam162a, Hspa1b, Serpinb3a, Atp11b, Rpl37rt, Rpl27a, Wnt4, Stfa3, Rpl37a, Atp6v1a, Polr1d, Pfkl, Rps13, Clptm1l, Csnk1a1, Urah, Fabp5, Rpl6, Fads2b, Thbd, Rpl15, Qars1,
Rpl8, Krt6a, Fau, Rpl32, Ace2, Tgm3, Stfa2l1, Ano1, Dbi, Pmaip1, Pard6g, Aqp3, Ifi202b, Krt16, Rpl22, Nop53, Dsc2, Vav3, Endou, Cd109, Txndc17, Hif1a, S100a9, Gsdmc, Dynlt3,
Selenop, LOC100503055, Rps3a1, Rab10, Tpi1, Plp2, Rpl18, Gpr15lg, Rpl28, Ralbp1, Btf3, Irx3, 1110038B12Rik, Gm12508, Slc9a1, Lgals7, Sfn, Pgk1, Tkt, Rpl36, 1200015M12Rik, Cd44, Pabpc1, Rpl9, Eif4b,
Anxa8, Tgfbi, Rnh1, Nsun2, Ptprf, Bsg, Tmem123, Bnip3, Rps3, Ptprz1, Gm9790, Ldha, Rps14, Esrp1, GM3601, Dsc3, Arln, Gpc1, Laptm4a, Fhl2, Dsg1a, Rpl14-ps1, Gm10709, Anxa1, Serpinb6a,
Aldh1a7, Saraf, LOC100503611, Fxyd3, Lypd3, Rab11a, Dsp, Defb1, Rps11, Glo1, Nhp2, Zfp185, Hadh, Mfhas1, Ripk4, Pkp1, Prnp, Bhlhe40, Mafb, Stard10, Ezr, Rpsa, Krt7, Xbp1, Lratd1,
Krt17, Ddit4, Ndrg1, Rpl35a, Atp1a1, Gpx1, Sprr2a2, Gm16136, Mknk2, Pkp3, Rps9, Krt6b, Rac1, Cst6, Ckmt1, Gja1, Anxa2, Eef1b2, Gjb6, Eif3i, Xdh, LOC100044627, Rpl11, A130040M12Rik, Apoc1,
Krt14

Down-regulated or lower (297):
Loricrin, Acta1, Actc1, Actn2, Adh1, Agpat5, Agtr2, Aif1l, Akap12, Alox12b, Aloxe3, Anp32b, Anxa9, Aox4, Ap3s1, Asprv1, Atp1b4, Atp2a1, Atp5f1d, Atp5mc3, Atp5me, Atp5mj, Atp5pd, Atp6v1c2, Bex1,
Bgn, Blmh, Bpifc, Btg1, Ca3, Calm2, Calm4, Calml3, Casq1, Casq2, Cav1, Ccl21a, Ccnd2, Cd34, Cdh11, Cdkn1c, Cdsn, Ces2f, Cfap57, Ckm, Clic3, Cma1, Cnbp, Cnfn, Cnn3,
Col1a1, Col1a2, Col3a1, Col4a1, Col4a2, Col5a1, Col5a2, Col6a1, Col6a2, Col6a3, Cox7a2, Coxfa4, Cpa3, Crabp1, Crct1, Csnk2b, Csrp3, Ctla2a, Ctnnbip1, Ctsl, Cyp2b19, Cysrt1, Dapl1, Dek, Dgat2,
Dlk1, Dmkn, Dpt, Ecm1, Eef1a1, Efemp1, Egfl6, Eif1, Elmod1, Elovl1, Eno3, Eps8l1, Erdr1x, Esyt3, Fam25a, Fbn1, Flg, Fhl1, Fmo2, Fndc9, Fnta, Fstl1, Fth1, Ftl1, Ftl2-ps,
Gars1, Ggct, Ggh, Glrx, Gm12481, Gm13430, Gm16374, GM19420, GM19865, Gm2a, Gm94, Gng4, Gpld1, Gprin2, Gramd1c, Grb10, Gsta1, Gsta2, H19, H1f0, H2az1, Hal, Hba-a2, Hbb-b1, Hebp2,
Hopx, Hrnr, Hspb1, Ifi30, Ifitm2, Ifrd1, Igf2, Il18, Il36a, Il36rn, Irf6, Itgb1bp2, Itih5, Itm2a, Itprid2, Ivl, Klk5, Klk7, Klk8, Kplce, Kprp, Krt1, Krt10, Krt23, Krt77,
Krt78, Krt79, Krt80, Krtdap, Laptm4b, Lce1a1, Lce1a2, Lce1b, Lce1c, Lce1d, Lce1f, Lce1h, Lce1i, Lce1l, Lce1m, Lgals1, Lgalsl, Lipm, LOC100503721, LOC100504949, Lpl, Lum, Lypd5, Map1lc3a, Mapk13,
Mboat2, Meg3, Mest, Mki67, Morf4l1-ps1, Myadm, Mybpc1, Myh3, Myh8, Myl1, Myl6, Mylpf, Myot, Myoz2, Ndufa13, Neb, Nedd4, Nkpd1, Nlrp10, Nrdc, Nt5c3, Oaz1, Orm1, Osbpl1a, Oser1,
Pacsin2, Pcna, Pcolce, Pcsk6, Pebp1, Pgam2, Pla2g2f, Pof1b, Postn, Ppia, Ppic, Prdm1, Prxl2b, Psapl1, Psma4, Psmc5, Psmd8, Ptch1, Ptgr1, Ptma, Pxdn, Pmp22, Rab5a, Rars1, Rbbp7,
Rcn3, Rdh9, Retreg1, Rnf11, Rnf225, Rnf227, Rpl23, Rpl39-ps1, Rplp0, Rps19, Sbsn, Sdcbp2, Sdr16c5, Sdr42e1, Serpina12, Serpinb7, Serpinf1, Serpinh1, Slc25a4, Slc46a2, Slco3a1, Sln, Smpd1, Smpd3, Smpx,
Sparc, Sparcl1, Spns2, Srgn, Srl, Srpk1, Stmn1, Susd2, Tac1, Tceal7, Tceal9, Tex264, Thy1, Tmcc3, Tmem40, Tmsb10, Tmsb4x, Tnnc1, Tnnc2, Tnni1, Tnni2, Tnnt1, Tnnt3, Tob1, Tpt1,
Trex2, Trps1, Ttn, Tuba1b, Tubb5, Tuft1, Twist2, Ubb-ps, Ubc, Ube2d3, Uba52, Ubl3, Uqcrb, Usp2, Vcp, Vgll3, Vim, Xist, Xkrx, Ybx3, Yod1, Zfand6

Study: GSE5800
